Gene list: Nizatidine-1653 mg/kg in Corn Oil-Rat-Heart-3d
Species: Rattus norvegicus
Database: Enrichr library DrugMatrix
Set type: genes differentially expressed in rat or human cells and tissues after a compound
Resource: https://ntp.niehs.nih.gov/drugmatrix/

Up-regulated or higher (330):
Abra, Acaa2, Acot13, Acot9, Acsl1, Acss2, Actn2, Adam15, Adamts1, Adora3, Adprs, Ak3, Akap12, Akr1a1, Akt1, Alas1, Aldh6a1, Alox15, Alpk3, Anapc5, Anp32a, Anxa1, Anxa2, Aoc3, Apobec1,
Arf4, Arf5, Arl8b, Armcx3, Arrdc2, Atf3, Atp5f1c, Atp5f1d, Atp5mc1, Atp5pb, Atp5po, Babam1, Bag3, Banf1, Bmp1, Brd2, Bsg, Btg2, Bzw2, C10h17orf58, C7h8orf82, Ca3, Canx, Capn15, Casq1,
Casq2, Cavin1, Cavin3, Ccl2, Ccl5, Ccn2, Cd63, Cd74, Cdc50a, Cdh13, Cdkn1a, Cebpd, Cfl1, Chchd3, Chmp6, Chst10, Cidea, Ckm, Clic2, Clu, Cops4, Cox14, Cox19, Cox5a, Cpt2,
Creg1, Crem, Cryab, Csrp1, Csrp3, Ctdsp1, Ctla2a, Ctsh, Cxcl1, Cxcl11, Cycs, Cyp51, Dapk1, Ddx54, Decr1, Depp1, Dhrs7c, Dnajb6, Dnpep, Dohh, Dot1l, Dus1l, Dusp2, Eef2, Efnb3,
Egln1, Egln3, Egr1, Ehd4, Eif2s3, Eif3a, Eif4a1, Eif5, Emc10, Emc6, Enc1, Esd, Etf1, Fabp4, Fbh1, Fbxw5, Fermt2, Fgl2, Fhl1, Foxa3, Fth1, Fyttd1, Gadd45a, Gatad2b, Gda,
Gdi2, Gfpt2, Ghdc, Glod5, Glul, Gnai3, Got2, Gpat4, Gpihbp1, Gspt1, Gsta2, Hddc3, Herpud1, Hfe, Higd2a, Hmga2, Hrc, Hrg, Hspa5, Hspa8, Hspb7, Ifngr1, Ifrd1, Il2rg, Inha,
Inhbe, Inpp5a, Isca1, Isg20l1, Itgb1, Junb, Kars1, Kcnt1, Khk, Klf9, Kmt2b, Lamp2, Lamtor2, Laptm4b, Ldhal1, Lmcd1, LOC690109, Lynx1, Maf1, Mag, Manf, Mcrip2, Med1, Mif, Mrpl10,
Mrpl42, Mrps14, Mrps15, Mrps35, Mrps9, Mtch2, Mtus1, Mxd4, Myadm, Mybpc3, Napg, Ncln, Ndfip1, Ndufa5, Ndufb10, Ndufb11, Ndufs2, Ndufv2, Nedd4, Nlgn2, Nptxr, Npy, Nucks1, Nudt4, Obscn,
Odc1, P4hb, Pabir1, Palm2akap2, Pcmtd2, Pcsk7, Pde4dip, Pdk1, Pdk4, Pdlim1, Pdlim3, Pecam1, Pecr, Per1, Perp, Phb2, Plac8, Plat, Plekhb2, Pln, Plpp3, Pnpla2, Popdc2, Ppm1a, Ppp1ca,
Ppp1r3c, Ppp2ca, Prcc, Prdx1, Prelid1, Prph, Psma1, Psmd11, Psme2, Ptp4a3, Rab28, Rabl6, Rack1, Rarres2, Rd3l, Rela, Rexo4, Rhoc, Rnasek, Rnf10, Rock2, Rpl10, Rpl10a, Rpl12, Rps11,
Rps15, Rps20, Rpsa, Rrad, RT1-DMb, Rtl8a, S100a9, S100b, Sars1, Scn4a, Scn7a, Sdf4, Serf2, Sert1, Sertad1, Sgcb, Slc25a4, Slc26a8, Slc2a4, Sln, Smad5, Smim3, Smim7, Snw1, Sod2,
Spink8, Spry1, Spsb1, Src, Ssr2, Ssr3, Stat3, Stk10, Tacr1, Tagln, Tagln2, Tatdn2, Tbce, Tceal8, Tes, Tfrc, Tigar, Timm13, Tmcc2, Tmed2, Tmed7, Tmem126a, Tmem212, Tmem252, Tnfrsf12a,
Tnni3, Tnnt2, Tob2, Tpm1, Tpm4, Tpt1, Trex1, Trib1, Trim63, Trim72, Tsc22d1, Tsc22d4, Ttc1, Tuba1b, Tubb4b, Txnip, Ube2b, Ube2g2, Ucp1, Ucp2, Uqcc2, Vegfa, Vps4a, Vps51, Wbp1l,
Wbp2, Xirp1, Ybx1, Ybx3, Zfp36

Down-regulated or lower (270):
Pgp, Acta1, Sparc, Dsp, Psma6, Myh11, Sorbs1, Zfp36l1, Tpd52l1, Ldhb, Pmpca, Kti12, Pacc1, Acox1, Tmem65, Ndufb5, Hmgn3, Ccdc141, Wsb2, Cs, Snrpel1, Tnfsf12, Tns1, Akr1b1, Rpl6,
Acadl, Phldb1, Tep1, Swi5, Rps10, Hnrnpk, Nme2, Thada, Klhl41, Otud4, Pgam1, Pofut2, Snx33, Usp5, Acadm, Lix1l, Col6a1, Pacsin3, Hectd1, Rnf7, Pdp1, Mims1, Cox8b, Selenop, RT1-Da,
Podxl, Tmpo, Tjp1, Rps8, Vim, Jun, Ywhah, Ezr, Sf3b2, Dcxr, Ppp1cc, Slco2b1, Dennd2b, Psmb3, Puf60, Acadvl, Ndufa10l1, Rps17, Rheb, Immt, Vdac2, Rps6, Apoo, Col4a1, Ddx27,
Zeb1, Ptpn11, Agrn, Plcg1, Sparcl1, Samm50, Pgk1, Ndrg4, Babam2, Abi3bp, Hnrnpm, Rfx7, Slc35f5, Psma2, Dynll1, Coa5, Wdr13, Igfbp5, Zfand6, Ndufb8, Tmem256, C17h6orf62-ps1, Pccb, Pitpnb, Akap17a,
Trap1, Ppa1, RGD1561181, Retsat, Arhgap21, Hk1, Ttyh3, Gnb1, Rere, Uba2, Dnaja2, RGD1564906, Jade1, Lrpprc, Gstp1, Slc12a7, Pnp, Nfe2l2, Rpl32, Plk2, Rmi1, Myl3, Cpt1b, Sh3bgr, Mlip,
Aqp7, Rbbp6, Sub1, Ndufa3, Timm10, Rbbp7, Clic5, Ppfibp1, Msl2, Ets1, Marcks, Cox6a2, Map4k2, Ip6k1, Mat2b, Ahdc1, Cisd1, Acat1, Col6a3, Spop, Zfp180, Selenof, Luc7l2, Rgs4, Cr1l,
Mgp, Sec31a, Hdac5, Cdc42, Cavin2, Kgd4, Hibadh, Pdrg1, Rraga, Gja1, Rnase4, Gpc1, Psmd2, Notch2, Zfx, Mrfap1, Dock9, Tle5, Dhrs11, Itga7, Tcp11l2, Uqcrc2, Plxnd1, Son, Nsa2,
Fbxo9, Uqcrh, Secisbp2l, Rtn1, Rps19, Ibsp, Ccng1, Pnrc1, Ciapin1, Nrep, Gbe1, Chmp5, Dlc1, Ostf1, Dcn, Ctnnal1, Psma5, Fblim1, Amfr, Bri3, Atp5f1a, Atp1b1, Psmb7, Slc25a20, Sptbn1,
Hadhb, Plec, Rhot1, Tcp1, Ppp3ca, Sdhb, Ndufaf8, Cox7a2l, Ddit4l, Stard7, LOC685548, Fhl2, Notch1, Churc1, Nedd8, Aifm1, Skic8, Opa1, HIAT1, Mtmr6, Mrpl28, Tmem14c, Fos, Rps3a, Mrps33,
Eln, Hspb6, Lmf2, Tmem204, Mpc1, Ppp2r1b, Nek7, Polr2f, Folr1, Sox18, Dyrk2, C13h1orf115, Irf2bpl, Hadh, Wipf1, Cxxc5, Poglut3, Ankrd10, Slain2, Bmal1, Klc1, Pts, Mfge8, Clk4, Ddi2,
Txn1, C1qbp, Cxcl12, Coq9, H1f0, Selenow, Clpx, Sdcbp, Rnpep, Hspe1, Nexn, Rpl23, St3gal6, Ccdc80, Psma4, G0s2, Tcf4, Ldb3, LOC100125365, Larp4b
